Organism: Homo sapiens
Source: Harmonizome dataset LINCS L1000 CMAP CRISPR Knockout Consensus Signatures
Set type: gene perturbation
Association: gene-gene associations by differential expression of gene A following perturbation of gene B
Measurement: gene expression by L1000 assay

Increased expression (249):
E2F2, ALDH3A2, RPS4Y1, KLK11, ALOX5AP, CNPY3, C2CD2, TACSTD2, CCDC86, CHAC1, TTN, DDAH1, CTSZ, TBL1X, NELL1, CXCL9, SKIC2, CD14, NBPF10, EPHA4, H2AZ2, YME1L1, KLK3, LGR5, AZGP1,
CKM, PPP1R13B, IPO5, NEFH, EXT1, WFDC2, NOTCH3, RERE, CXCL11, COL1A2, ERBB3, ACP3, NKX3-1, TGFBR2, PGGHG, ADGRF5, CCDC92, MMP12, MET, KLK2, ENC1, VWA1, ATAD2, HLA-DQA1, CX3CR1,
PCP4, CIT, SLC39A6, SPRY1, SERPINB2, RRAGA, NAV2, PLAAT3, ITGA7, SYNJ2, EIF4G3, CXCL10, WWC3, DEPP1, G0S2, PBX3, MYOF, TLR4, BCAT2, MEST, NISCH, LGALS8, IDO1, IGFBP6, FCER1A,
CDK5RAP3, HOXB6, RCBTB2, KCTD12, KCTD14, ARAP3, CHD7, SYPL1, MYBPC2, SNTB1, TNNC1, TCTA, PPP4R3A, AKR1C2, GBP1, LAMB3, SGMS1, TPSAB1, EFNB2, ACACA, LCN2, SPEN, LCP2, YWHAH, ARID1A,
CCNL2, AGAP1, NNT, NDFIP1, MTARC1, CALCA, H1-0, MS4A6A, MLPH, HSPG2, RAD21, CRLF1, TNNC2, RXRA, FOXA2, CDC25B, TCERG1, LSM5, SVIL, GJA1, USP48, ELP1, CCL20, KRT15, AK1,
YBX3, TLN1, RASA1, SERPING1, EREG, FOCAD, RTN3, NCAPD3, ATP7A, TLK2, HDGFL3, CXCR4, PITRM1, NOTCH2, TMEM158, SERPINB8, NAV3, CTSH, MEA1, EXOSC10, MAOA, ACTC1, MTA1, CDK2AP1, GRB10,
ARHGDIB, RHOB, CDA, FEN1, SUN1, ENPP2, ELOVL5, SFRP4, TRAPPC3, ASGR2, CXCL1, DENND4B, RNASE6, GLUL, FRS2, IDE, USP24, CAMK1, NSD2, RBFOX2, ETS1, HIPK3, KANK2, OGT, CAPRIN1,
KIF5B, UNC13B, EGR1, AKR1B1, DCBLD2, KIDINS220, FGFR1, AMOTL2, CDC42BPB, CALB2, ADGRL2, ELN, TARDBP, NREP, TARS1, WDR6, NUP205, MPZL2, SFTPA2, ABCB6, HNRNPUL2, EPHX1, CEP55, ZFP36L1, IGLL1,
DNMBP, GNPAT, TYMP, STAM, EHD2, LUC7L3, SNHG14, RPS6KA3, NVL, ABHD17B, PLOD1, MYL11, PIAS3, ENO2, GLO1, EXOC7, SPATA20, STC2, PLEKHM1, NFIC, KLHDC10, MBOAT7, SENP6, IPO13, KIF1B,
HERC1, CYP2D7, PTPN22, DYNLL1, AAMDC, ATP11B, HPN, PEX19, PMF1, ASXL1, GABRE, MYH6, IPO9, GSTT1, CLDN4, CST4, MID1IP1, ITGAM, ARHGEF12, ACADL, P3H2, MAPK14, GAB2, CLEC7A

Decreased expression (249):
MT1F, CXCL12, CA2, PROM1, MT1G, MT1H, MT1X, MT1E, CXCL14, GREM1, MT1HL1, ADAT1, DAXX, HSD17B2, S100P, MT2A, MT1M, EIF5A, SFRP1, DNAJC12, PBLD, FABP1, SEMA5A, ID1, FGF13,
SRPX, TFF1, ADD3, XPNPEP1, QPRT, DNAJA3, SNCA, TMT1A, MFAP5, KRT20, STK10, SLC26A3, UCHL1, BASP1, GPR137B, GAL, FABP4, SLC1A1, AK4, TXNDC9, GOLGA8A, RAB29, KCNJ16, GPM6B, THBS1,
NDE1, NTRK2, AKAP12, PDLIM2, PDGFRA, ITM2C, SEMA3C, TRIM14, TYRP1, MSMO1, DNAJC6, TFRC, ZG16, SCGB2A2, SYT1, TMEM45A, MGLL, EHHADH, ADO, TIMM22, ISG20, CRABP1, HSPA2, SEMA6A, SGCE,
CEACAM5, OAT, TMEM255A, C1orf115, DLK1, GCH1, HMGCS1, UGT2B28, GATM, FXYD3, BID, AQP1, ALCAM, GCC2, COL10A1, HMGCS2, MAB21L2, JAM2, HOXC6, MYBL1, PIP4K2C, HEPH, CYFIP2, CEACAM7, LMO2,
BCAS1, ABCC5, PAPSS2, CDKN1C, FGFR2, GPM6A, AKR1B10, PFKL, RETREG1, LY75, ERVMER34-1, DCUN1D1, PDCD4, CHIC2, GPNMB, SLC38A1, SLC39A14, ACAA1, RUNX3, GRB7, ADGRG2, MFAP3L, PCK1, CDR2, PRKD3,
ACTA2, FGFR3, STOM, CLIC5, SEPHS2, ALDOB, PON2, HOMER1, EDN3, RAP1B, CTSC, RELN, DGKA, SORBS3, RNASET2, PRSS3, NLGN4X, HCRT, TMEM59, ADAMTS5, CBR3, IL17RB, SCRG1, ROBO1, PIK3IP1,
FABP7, PLP1, RARRES1, POGLUT2, S100A8, ZFP36L2, PPIF, CCL21, PRKACB, PEG3, GNAS, ATF3, NDUFB5, FGFR4, ABCA12, LY6E, PCSK5, SLC30A1, CLTB, GABARAPL1, NCAM1, CLCA1, ARPC1B, UGT2B15, SERPINE2,
PSMA7, ELK3, PTGER4, TEX10, COL14A1, TCEAL9, NRN1, CPVL, MLF1, RBMS1, RIPK2, PCLO, SPATA2L, COQ8A, MAF, ADH1B, ATP1B3, LYZ, IGFBP5, CYCS, NCALD, MUC2, SFXN3, CYBA, SGCG,
YTHDF1, SLC12A1, GPA33, MMP19, CDKN1A, LDLRAD4, S100A7, GABARAPL2, PLEKHF2, LPAR1, KYNU, MX2, ATP6V0B, DCTPP1, DKK3, PRR13, CBFB, BICC1, IL15, TSPAN13, NUDT9, CLCA2, EPCAM, TWIST1, PLK1,
TCF7, PI3, TPD52, EGLN3, SAP30, SLC2A10, TRPS1, LAMC2, LINC00623, MARCKS, ADH1C, PDGFRL, COX5B, CLDN8, MMP3, LAGE3, XPNPEP2, CDH2, BRINP3, OXTR, ADAM12, FBLN5, LMCD1, KMO

Set: HDAC8
histone deacetylase 8. Histones play a critical role in transcriptional regulation, cell cycle progression, and developmental events. Histone acetylation/deacetylation alters chromosome structure and affects transcription factor access to DNA. The protein encoded by this gene belongs to class I of the histone deacetylase family. It catalyzes the deacetylation of lysine residues in the histone N-terminal tails and represses transcription in large multiprotein complexes with transcriptional co-repressors. Multiple transcript variants encoding different isoforms have been found for this gene. [provided by RefSeq, Oct 2009] (NCBI Entrez Gene Database, 55869)
Link: https://ncbi.nlm.nih.gov/gene/55869
